Set: CPC016 HEPG2 6H-geldanamycin-10.0
Species: Homo sapiens
Database: Enrichr library LINCS L1000 Chem Pert
Set type: genes differentially expressed after treatment with a drug or compound
Resource: https://clue.io/

Up-regulated or higher (90):
GPX3 EML3 C5 KRT4 SHTN1 ARSD EZH1 HNRNPF CD80 CALU SLC38A7 GOSR1 NUDT7 OGG1 CASP1 PPEF2 ANKRD12 HSP90B1 NQO2 SMYD3 POLG2 E2F1 MCOLN1 CLCNKB ARG2
LARP1 C1orf56 ATP11B PHGDH SPPL2B BSPRY GNPAT ARL4C ZNF586 ERC2 PTPRF ENSA GOLGA1 POLR3F DNMT3L DICER1 AMZ2 CCL25 CD40 GID8 PODXL EP300 G6PC2 ITGA8 PRKAG2
RRP8 FRS3 JUN HSPA13 RFX1 CASP8 RAP2A CD81 RITA1 CALM1 EPN2 CLN3 PKP3 DVL1 CENPC DKFZP434C153 TRMO IGHM RFPL2 ATP2B2 RBM15B GYG1 CTDP1 HNF4A CORO1A
SLC29A1 ABR ABHD2 NREP MELK HSPH1 GAPDH TPM1 HNRNPH2 FSCN1 CDHR1 ERLIN1 NFKBIB RPA2 PLXDC1

Down-regulated or lower (39):
- ADCK2 (aarF domain containing kinase 2)
- ALDH6A1 (aldehyde dehydrogenase 6 family member A1)
- ALOX5AP (arachidonate 5-lipoxygenase activating protein)
- ANKRD34C (ankyrin repeat domain 34C)
- ARHGAP33 (Rho GTPase activating protein 33)
- ASMT (acetylserotonin O-methyltransferase)
- ATP6V1D (ATPase H+ transporting V1 subunit D)
- BAD (BCL2 associated agonist of cell death)
- CARMIL1 (capping protein regulator and myosin 1 linker 1)
- CDK6 (cyclin dependent kinase 6)
- CDS2 (CDP-diacylglycerol synthase 2)
- CELSR3 (cadherin EGF LAG seven-pass G-type receptor 3)
- CEP170 (centrosomal protein 170)
- COA1 (cytochrome c oxidase assembly factor 1)
- CYB561D2 (cytochrome b561 family member D2)
- DSP (desmoplakin)
- DUSP1 (dual specificity phosphatase 1)
- EIF5B (eukaryotic translation initiation factor 5B)
- ELK1 (ETS transcription factor ELK1)
- ELK4 (ETS transcription factor ELK4)
- GGA1 (golgi associated, gamma adaptin ear containing, ARF binding protein 1)
- GMNN (geminin DNA replication inhibitor)
- GPRASP3 (G protein-coupled receptor associated sorting protein family member 3)
- GRK5 (G protein-coupled receptor kinase 5)
- HBB (hemoglobin subunit beta)
- HLA-DQB1 (major histocompatibility complex, class II, DQ beta 1)
- KRT31 (keratin 31)
- LDHC (lactate dehydrogenase C)
- MTCL1 (microtubule crosslinking factor 1)
- NPR2 (natriuretic peptide receptor 2)
- NUBP2 (NUBP iron-sulfur cluster assembly factor 2, cytosolic)
- P2RY2 (purinergic receptor P2Y2)
- RAB27A (RAB27A, member RAS oncogene family)
- STX4 (syntaxin 4)
- TAF1D (TATA-box binding protein associated factor, RNA polymerase I subunit D)
- TALDO1 (transaldolase 1)
- TANC2 (tetratricopeptide repeat, ankyrin repeat and coiled-coil containing 2)
- TLK1 (tousled like kinase 1)
- UBE3C (ubiquitin protein ligase E3C)
